# NEUROG3 OE MOUSE GSE3653 CREEDSID GENE 2289 UP

Organism: Mus musculus (genes given as human orthologs)
Source: ChEA3 benchmark signatures
Content: genes that go up after a single transcription factor is knocked out, knocked down or overexpressed (GEO study)

Genes (209):
ABRACL, ACOT13, AKR1A1, ALDH9A1, ALDOA, APOE, ATP5MC3, ATP5PF, ATP6V0D1, ATP6V1G1, BEX3, BEX4, BLMH, BNIP3, BST2, BTF3, CALR, CBR3, CBX3, CCT5, CD24, CDC123, CDCA5, CDH1, CDK1,
CDK2AP1, CDK4, CFL1, CHMP4B, CKS1B, CLDN7, CLK1, CNBP, COX6B1, COX7A2L, CSTB, CTSL, DDIT4, DDX1, DDX17, DDX39A, DNMT3B, EEF1B2, EEF2, EIF1, EIF1B, EIF3F, EIF3I, EIF3K, EIF4H,
FABP5, FASN, FKBP3, FLNB, FNTA, FSCN1, FUS, FYRD1, GAR1, GGA2, GJA1, GLRX3, GMNN, GNAI2, GNAS, GSTP1, HADH, HMGB2, HMGCS1, HMGN1, HMGN5, HNRNPA0, HNRNPA2B1, HNRNPDL, HSPA8,
IDH3G, IGFBP2, JPT1, KLHDC3, KRT18, LAPTM4B, LDHA, LDHB, LIN28A, LUC7L3, MALAT1, MAP1LC3A, MARCKS, MCM7, MDH2, MDK, MEG3, MRFAP1, MT1A, MT2A, MTCH1, NAA20, NACA, NDUFA1, NDUFB10,
NHERF1, NHP2, NT5DC2, NUTF2, OTX2, PARK7, PCBP1, PCBP2, PCBP4, PDAP1, PEBP1, PGAM1, PGD, PGK1, PGRMC1, PHB2, PIGQ, PIM2, PKM, PLP2, POMP, PPIB, PRDX2, PRELID1, PRMT1,
PROM1, PSMA7, PSMC4, PSME1, PSME2, PYCR2, RAB9A, RACK1, RAN, RBBP7, RBM3, RBPMS2, RNPS1, RPL10, RPL10A, RPL13A, RPL14, RPL21, RPL23A, RPL27, RPL3, RPL35, RPL36, RPL36A, RPL39,
RPL8, RPLP0, RPLP1, RPN1, RPS10, RPS12, RPS13, RPS15A, RPS18, RPS19, RPS20, RPS21, RPS23, RPS24, RPS25, RPS27A, RPS29, RPS3, RPS4X, RPS7, RPS8, RPSA, SEM1, SERBP1, SLC25A3,
SLC2A1, SNHG4, SNHG6, SNRPB, SNRPE, SNRPF, SNRPG, SOD1, SRRM2, STX3, SUMO1, SWI5, SYCE2, SYCP3, TAF10, TALDO1, TCEAL8, TEAD2, TKT, TMA7, TMEM234, TOMM20, TOMM6, TPI1, TPM4,
TRH, TUBA1A, TUBA1B, TUBA4A, UBALD2, UQCRC2, UQCRH, VBP1, YWHAB
